Set: LJP005 HS578T 3H-buparlisib-10
Species: Homo sapiens
Database: Enrichr library LINCS L1000 Chem Pert
Set type: genes differentially expressed after treatment with a drug or compound
Resource: https://clue.io/

Up-regulated or higher (103):
ABCA1, ABHD4, ABL1, ACBD3, APOD, ARID5B, ATF3, BCL6, BHLHE40, BTG1, CBLB, CCL20, CCN2, CCNL1, CD24, CDKN1A, CEBPD, CHIC2, CRYAB, CSGALNACT1, DDX21, DLC1, DNAJA3, DNAJB1, DNAJB2,
DUSP2, DUSP6, DUSP8, EFNB2, EGFR, EGR1, EGR2, EGR3, EIF2AK3, FABP4, FGFR1, FOSB, FZD7, GAREM1, GEM, GRAMD2B, HBP1, HERPUD1, HSPA1A, HSPA6, HSPH1, ID3, ID4, IER2, IER3,
IGF1R, JMJD6, JUNB, KDM3A, KLF2, KLF4, KLF6, KLHL21, KLHL24, KRT17, LIF, LPAR6, LTF, MAFF, MARCKS, MSX1, MYC, NFKBIA, NOTCH2NLA, NPC1, NR4A1, NRIP1, PILRB, PLIN2, PPP1R15A,
PROM1, PTGS2, PTN, PTX3, RCAN1, SAT1, SEC24A, SETD5, SLC38A2, SLC5A3, SOD2, SOX4, SOX9, SPRY2, STX1A, SULT1C2, TCN1, TICAM1, TIPARP, TLR4, TM4SF1, TSPAN5, TSPAN8, TTC3, TUG1,
UGCG, WASHC4, ZFP36

Down-regulated or lower (69):
- ACP5 (acid phosphatase 5, tartrate resistant)
- ALOX5 (arachidonate 5-lipoxygenase)
- ANP32A (acidic nuclear phosphoprotein 32 family member A)
- AQP3 (aquaporin 3 (Gill blood group))
- ATP5IF1 (ATP synthase inhibitory factor subunit 1)
- C1orf116 (chromosome 1 open reading frame 116)
- CALB1 (calbindin 1)
- CAMK2N1 (calcium/calmodulin dependent protein kinase II inhibitor 1)
- CAV2 (caveolin 2)
- CCND1 (cyclin D1)
- CCND2 (cyclin D2)
- CDC25A (cell division cycle 25A)
- CHAC1 (ChaC glutathione specific gamma-glutamylcyclotransferase 1)
- COL15A1 (collagen type XV alpha 1 chain)
- CPA3 (carboxypeptidase A3)
- CSTA (cystatin A)
- CTSV (cathepsin V)
- CXADR (CXADR cell adhesion molecule)
- CYP4B1 (cytochrome P450 family 4 subfamily B member 1)
- DCT (dopachrome tautomerase)
- DDIT4 (DNA damage inducible transcript 4)
- DHCR24 (24-dehydrocholesterol reductase)
- E2F2 (E2F transcription factor 2)
- ENPP2 (ectonucleotide pyrophosphatase/phosphodiesterase 2)
- EPB41L3 (erythrocyte membrane protein band 4.1 like 3)
- FERMT1 (FERM domain containing kindlin 1)
- GAL (galanin and GMAP prepropeptide)
- GALNT12 (polypeptide N-acetylgalactosaminyltransferase 12)
- GPRC5A (G protein-coupled receptor class C group 5 member A)
- GSTT1 (glutathione S-transferase theta 1)
- HIRA (histone cell cycle regulator)
- HMGCS1 (3-hydroxy-3-methylglutaryl-CoA synthase 1)
- HOXA10 (homeobox A10)
- HOXA5 (homeobox A5)
- IMPA2 (inositol monophosphatase 2)
- KRT6A (keratin 6A)
- LAMA3 (laminin subunit alpha 3)
- LAMP3 (lysosome associated membrane protein 3)
- LBR (lamin B receptor)
- LMNB1 (lamin B1)
- LYZ (lysozyme)
- MALL (mal, T cell differentiation protein like)
- MAOA (monoamine oxidase A)
- MAP7 (microtubule associated protein 7)
- MAT2A (methionine adenosyltransferase 2A)
- MSMO1 (methylsterol monooxygenase 1)
- NDN (necdin, MAGE family member)
- NETO2 (neuropilin and tolloid like 2)
- NT5DC2 (5'-nucleotidase domain containing 2)
- PODXL (podocalyxin like)
- RAD23B (RAD23 nucleotide excision repair protein B)
- RARRES2 (retinoic acid receptor responder 2)
- RRS1 (regulator of ribosome synthesis 1)
- S100A7 (S100 calcium binding protein A7)
- SCD (stearoyl-CoA desaturase)
- SCEL (sciellin)
- SCGB1A1 (secretoglobin family 1A member 1)
- SDC1 (syndecan 1)
- SERPINB3 (serpin family B member 3)
- SLC16A3 (solute carrier family 16 member 3)
- SLC39A8 (solute carrier family 39 member 8)
- SPINT2 (serine peptidase inhibitor, Kunitz type 2)
- SPP1 (secreted phosphoprotein 1)
- SPRR1B (small proline rich protein 1B)
- SRSF7 (serine and arginine rich splicing factor 7)
- THY1 (Thy-1 cell surface antigen)
- TIMM8B (translocase of inner mitochondrial membrane 8 homolog B)
- TUBB6 (tubulin beta 6 class V)
- TYRP1 (tyrosinase related protein 1)
